AC-75-CE67_0.01uM
Homo sapiens, Harmonizome dataset NIBR DRUG-seq U2OS MoA Box Gene Expression Profiles

Dose=0.01uM (Novartis)

Set type: drug perturbation
Association: gene-drug perturbation associations by differential expression of gene following drug perturbation
Measurement: gene expression by RNA-seq

Increased expression (3):
- TNNT1 (troponin T1, slow skeletal type)
- RPS16 (ribosomal protein S16)
- CHGA (chromogranin A)
